CPC014 MCF7 24H-hy-10518-10.0
Homo sapiens, Enrichr library LINCS L1000 Chem Pert

Set type: genes differentially expressed after treatment with a drug or compound
Resource: https://clue.io/

Up-regulated or higher (155):
AASS, ABCD3, ACAA2, AGRN, ALDH3A2, APOA1, APOBEC3A, ARHGAP19, ARHGAP22, ASAP2, CACNA1I, CAPN10, CARD8, CARMIL1, CAST, CBLB, CCL17, CCNC, CCND1, CEP68, CHD5, CHD8, CHML, CLU, CNMD,
CNPPD1, COCH, COL4A3, COMMD8, COPZ1, COX7C, CPA2, CTNNA1, CYP1A2, CYP51A1, DLEC1, DTNA, DTX2, DYRK2, EIF5A, ENSA, ENTPD4, EPS8L2, ERBIN, FAM234B, GSAP, GYG2, HACL2, HAVCR1, HAX1,
HBB, HNRNPA3, HSPG2, HUNK, HUS1, IDH3A, IDH3B, IDH3G, IER3IP1, IFNA14, IFNW1, IFT81, IGF2R, IGFALS, IL22RA1, IMPG1, INF2, INPP5B, INPP5D, IQCH, ITCH, ITGA2B, ITGA4, ITGBL1, KAT8,
KCNA3, KCNJ12, KCNMA1, KCNS1, KDM4A, KLRC3, KNL1, KRT31, KRT5, L1CAM, LAMP2, LDLRAP1, LGR4, LIMCH1, LOX, MAP4K5, MIA2, MPP3, MSX1, MVB12B, NABP1, NCK1, NEU2, NOP14-AS1, NOS2,
NOX4, NPAS2, NQO2, NR0B1, NR0B2, NR2E3, NR4A3, NRP1, NRXN2, NTRK2, OGT, P2RY14, P2RY2, PIP, PIP4K2A, PLCE1, PMEPA1, PMP22, PNOC, PPAN, PPFIBP2, PPIA, PPP1R9A, PPP2R5D, PRAMEF11,
PRDM5, PRDM9, PRPF18, PRPSAP2, PRR14, PRR16, PTMA, PTPRF, RAB14, RADX, RBCK1, SMYD3, SNHG20, SPIDR, SYNRG, TAFAZZIN, TALDO1, TANC2, TBC1D1, TDRD3, TEAD3, TMEM62, TNFAIP8, TP53AIP1, ULK2,
YRDC, ZBTB24, ZFAND5, ZNF148, ZNF329

Down-regulated or lower (140):
ABCD2, ACTC1, ACTG1, ADCY10, ADGRG3, ALDOC, ANXA11, ANXA5, AOAH, AP3S2, APBB2, APOB, APOC1, APOC4, ARAP2, ARG2, ARHGAP25, ARIH2, ARPP19, ASB1, ASGR2, ASIC2, ASIC3, ASMT, ASPN,
ATP2C1, ATP9A, ATPAF2, ATRX, ATXN7L1, B3GALT1, BABAM2, BLK, BRCA2, BSPRY, BTC, BZW1, C2CD2, CA12, CALM1, CAMKK2, CAPNS1, CAPRIN1, CASP3, CAT, CCDC33, CCDC40, CCL5, CCNT2, CD33,
CD3G, CD4, CD86, CENPM, CEP112, CEP83, CGGBP1, CHD3, CHMP6, CNTLN, CROCC, CRYZ, DAP, DAXX, DCP1A, DDX19A, DECR1, DEGS1, DENND3, DENR, DNAJA3, DSP, DVL2, EDNRB, EEF1D,
EHMT1, ELAVL1, ELF5, ELK4, EML3, ERAP1, ESRRA, ESS2, FAM13A, FBRS, FBXO11, FDFT1, FEZ2, FGF20, FGF21, FGFR2, FKBP4, GATA4, GBE1, GFER, GFI1B, GNPDA1, GPD2, GPR161, GPRC5B,
GRIN2C, HADHB, HAND2, HEG1, HFE, HGFAC, HIKESHI, HLA-DOB, HNRNPH2, HROB, HTR3B, IPO13, IQGAP1, JADE2, JMJD6, KAT6A, KLF9, LAGE3, LIPA, METRN, MNAT1, MYL9, NNT, NUSAP1, OXA1L,
PAK6, PHGDH, PPIL2, PSMD2, RAB27A, RAC2, RHOV, SCP2, SGCB, SKIC2, STAT5B, TMEM97, TRAPPC6A, USP14, ZNF586
